Organism: Homo sapiens
Source: Harmonizome dataset CM4AI KOLF21J CRISPRi Gene Perturbation Atlas
Set type: gene perturbation
Association: gene-gene perturbation associations by differential expression of gene A following perturbation of gene B
Measurement: gene expression by RNA-seq

Increased expression (215):
EDAR, CTRC, BTK, MAGEA3, TSGA13, TM4SF4, TM4SF20, SIRPB2, ADTRP, SH2D7, OR52H1, FGD2, PTGDR2, MAGEB4, OR2A1, FPR2, PLVAP, NKAPL, DNAJC5G, SLC6A4, SLC5A7, DAPP1, KCNJ5, CRX, RLN3,
ADAT3, PPP1R2, CPLX4, OVCH1, AIPL1, NMUR2, NWD1, CRH, KCNE4, CEP295NL, FOLR3, BATF, ESRRA, RSPO3, MYOM3, BIRC7, OR1C1, BSX, TMEM132C, DSG1, COXFA4L2, GNGT2, MT3, GPR35, PDC,
TBC1D3B, OR6F1, APOBEC3A, ASB4, FCMR, IRAG2, TCIM, OR9H1, GNG14, RPS21-DT, SMIM45, SMIM43, TRIM75, DIPK1C, MINAR2, PLAAT2, XKR3, TSPAN8, OR2L2, GZMM, TPTE, NHLRC1, ZNF575, GOLGA7B, NR1I3,
CD79A, SP140, EXOC3L4, CCR9, ZNF705A, HTR3E, GATA1, GATA3, CSAG1, BEST3, SAMD11, GTSF1, CELA2A, IL31RA, CFP, EDN1, TCTN3, KLHL6, VNN2, DPRX, CXCR6, PTGIR, NOX1, APLNR, DNAJB13,
HGFAC, MORC1, GP1BB, VAX2, LRRC46, KCNK3, KCNK7, AKR1B10, CALHM3, SLC6A12, MOBP, SERPINB2, ARHGAP40, CASQ1, ADAM18, ETV3L, BTG4, DMRTB1, LRRC25, PRSS38, C22orf42, MCCD1, HRCT1, PLA1A, COL6A5,
TUG1, CFAP61, AMN, ESAM, EMCN, ANKRD33, LPAR5, ADGRF5, NPC1L1, ACTR3C, FUT5, RNF224, CYP2W1, ADAM29, SHBG, ORM2, GALP, CXCL2, RAMP3, RNASE6, TBC1D28, PODN, TSPAN32, NECTIN4, MEIS2,
HRC, IL11, ZFP57, SMAD4, YES1, CDC42BPG, STK38L, NR1H3, ZNF611, PSMD7, MKRN2OS, DECR2, DTWD2, WDR35, DGKB, RNF149, RSAD2, MAP2K3, CNTNAP2, MRPL32, IQGAP3, TBC1D15, SATB2, KCTD13, PFKFB4,
RPS29, DLL1, POLR2K, ZWINT, RAB9A, MON2, NAA60, BAG1, HJURP, UPK3A, TPST1, GABRD, GNA13, ESD, XKRX, FAM53C, ACADM, PRSS48, TMEM38A, R3HCC1, NOTCH1, ZC3HAV1, BICDL1, ESRP2, ADGRA2,
TMEM98, ARIH1, AQR, UGCG, RNF166, LMO3, SCN4B, CDH23, MRPS9, NRL, IQCJ, LYG2, UBA2, TOMM34, H1-10

Decreased expression (83):
PEX11A KAT2A ELMOD3 DYDC1 GABRB1 JAK2 PLA2G10 SSR1 AP5S1 H1-4 KCNJ14 ALPK2 OR56B1 TMEM86B POPDC2 KIF19 PABPC1L2A CBFB ERVFRD-1 GREP1 TUBB8 LRRC63 CNTNAP4 DLX4 RAPSN
CCDC196 ADIRF SPINK9 STAB1 SERPINB4 SERPINB8 PDCD1LG2 PCDHA4 ITLN2 SECISBP2 GMEB1 SPSB2 TMEM44 NELFA INMT TOLLIP FRMD1 LARP4B SCARB1 PSRC1 UHMK1 VRK3 SYNPO MC1R LAT
TLR5 SLC52A1 BPHL RIC8B TSPAN31 LRRC8D LRP6 KLHDC3 TMEM225B TRAPPC2 TMEM170B HCN1 PARN SOX7 GPC1 CNTROB CD177 ALPK1 PTGDS LRRC57 KCNJ3 POLR3C PPFIBP2 ANKRD12 ZKSCAN7
FLCN TMOD3 OR2H2 GNRH1 TRIL KRCC1 HNRNPA3 HCN4

Gene set: MPZL1
myelin protein zero-like 1.  (NCBI Entrez Gene Database, 9019)
